Screen: Increased resistance to drug in THP-1, Dinaciclib 10.0 nM
Species: Homo sapiens
Database: BioGRID ORCS
Description: KO of the hit gene results in increased proliferation in the presence of the CDK9 inhibitor Dinaciclib
Cells: THP-1 (Monocytic Leukemia Cell Line)
Setup: Drug Exposure, 21 Days, Dinaciclib 10.0 nM
Phenotype: response to chemicals
Library: Brunello (human) (CRISPRn, knockout, Cas9)
Format: Pool, positive selection
Genes scored: 20105
Analysis: MaGeCK
Hit criterion: Score.2 (p-Value) < 0.1 AND Score.4 (sgRNA number) > 3.0
Study: Vervoort SJ (2021), PMID 34004147

Hits (270):
INTS6, SPOP, KIDINS220, RCE1, INTS12, SLC2A1, XPR1, HK2, PFKP, ZNF592, TMED10, RHOA, IMPDH2, PHIP, MTHFD1, UBXN7, TMED2, IFNAR2, INIP, ZNF25, KEAP1, INTS5, UFC1, MYC, TENT4B,
ADRM1, UFM1, PHF6, ELF2, MED13L, AHCY, TMEM70, PGGT1B, UBA5, OXSM, LCOR, IFNAR1, BTF3, SMIM1, DPF2, GPI, CCNL1, TFR2, STAT2, VDAC1, CSRNP1, PINX1, ZNF526, ZFP69, PTBP1,
PELO, ZP3, GSPT2, WDR27, GET3, WDR59, SEPHS1, UBQLN4, STK17B, ZNF296, ZCCHC7, STAU1, THRA, PMAIP1, PIK3C3, PARP14, PLPP5, GATA3, TNFSF10, ACTR2, TAS2R40, ZNF638, ZMYM5, TXNL1, IRF8,
GTF2H5, CT45A6, PPM1E, SET, CAPNS2, HSPA8, PSPC1, RBM7, MED23, ACLY, SEC14L1, UPK3BL1, NSUN2, KCTD10, CCNY, TFAP4, SLC25A4, PTGR1, AKAP5, FAM135B, PRORY, TIMCC, NSD3, HSD17B12, ATPAF2,
ZNF263, GATAD1, DDRGK1, ABCF2, INTS3, SCN3B, CTBP1, TRRAP, BRIX1, SEMA3B, OR2A4, METAP2, ADGRE3, NUDT12, NHERF1, STOX1, SIPA1L1, KLHDC8B, DET1, ACAD10, SIRT6, STK10, PARL, DFFB, CIMIP5,
H2AC18, CES1, STOML3, ARMCX1, SHMT2, TAF5L, MTRF1L, SRSF12, SSR4, ZEB2, TAF1D, HMGB3, GRM4, CD52, LRRC36, NSMAF, COX20, DLAT, ASH1L, SPPL3, GPATCH4, MED25, RPL28, NRBP1, SOS1,
SLC35A1, CLCNKA, C1QTNF4, CWF19L2, SPRY3, GPR158, IL27, C6orf47, NMT2, ZNF628, OR2L5, ORMDL3, ABCG2, THAP1, GBP6, RAD23B, WASL, ARFGEF1, KIAA1671, PFKFB3, PRR20D, MYBPH, BTAF1, FAM157B, PABPC3,
EYA2, HIPK1, DMXL1, IGIP, CHRNB3, PRMT9, ALG5, ZNF317, HPCAL4, UBTF, MLLT10, LAMA4, OR9A2, IP6K1, KRTAP4-12, GYG1, GAS2L1, XAGE2, RIMS4, EXOSC1, MOGS, FITM2, DCAF4L2, MUC5AC, RPS6KB1,
SLC22A1, ZNF559-ZNF177, HRH4, SLC13A4, TMEM141, BET1L, MRPS22, C16orf96, HEG1, CSNK1G1, ATF2, KLHL13, E4F1, C9orf40, BRPF1, CKLF-CMTM1, KHK, RRP1B, ITGB4, SFT2D3, YWHAH-AS1, OR51I2, CA11, SLC39A4, TPTE2,
FUCA2, CHKB, FAM220A, MARCHF6, ABHD13, OR10AD1, PXMP2, ARL15, ACSM6, CS, PHYHIPL, GPD2, MPC2, LPL, SELPLG, ALAD, STRAP, ADGRG1, ACTA1, CYP4F3, SINHCAF, UBE3D, SOX4, YWHAB, CTDSP1,
PTAR1, GNS, MAGEE1, NEFM, RASGRP2, JMJD7, DLEU7, STAU2, ELF5, STYXL1, RPS6KL1, HYCC1, MPG, RAD54L2, C10orf126, PLEKHS1, SERF1A, KCTD7, SEL1L, GNAI2
